# Wpb hit grk regulating number, PMC5332014 (Table2)

Organism: Homo sapiens
Source: Enrichr library Table Mining of CRISPR Studies
Set type: hits from tables of published CRISPR screens

Genes (36):
ADCK1, AMHR2, BRD3, CDK10, CDK13, CDK17, CDKL2, CSNK2A1, DMPK, DYRK1B, DYRK4, EVI5L, GRK2, HERC2, HIPK3, LMTK3, MAP4K3, MAP4K4, NEK2, NEK7, PANK1, PEAK1, PIP5K1A, PIP5K1B, PRKDC,
PRKG1, PRPS1L1, RAPGEF3, SBK1, SGK3, STK16, TBK1, TRIM33, TRPM7, WHR1, WNK2

Study: PMC5332014
